CPC004 MCF7 6H-ag 957-10.0
Homo sapiens, Enrichr library LINCS L1000 Chem Pert

Set type: genes differentially expressed after treatment with a drug or compound
Resource: https://clue.io/

Up-regulated or higher (72):
- AASS (aminoadipate-semialdehyde synthase)
- ADH5 (alcohol dehydrogenase 5 (class III), chi polypeptide)
- AKR1B1 (aldo-keto reductase family 1 member B)
- ALDOB (aldolase, fructose-bisphosphate B)
- AMT (aminomethyltransferase)
- AMZ2 (archaelysin family metallopeptidase 2)
- ANKRD12 (ankyrin repeat domain 12)
- APBB2 (amyloid beta precursor protein binding family B member 2)
- ARHGAP25 (Rho GTPase activating protein 25)
- ATP6V1E1 (ATPase H+ transporting V1 subunit E1)
- AURKA (aurora kinase A)
- B3GALT1 (beta-1,3-galactosyltransferase 1)
- BNC2 (basonuclin zinc finger protein 2)
- BTN3A3 (butyrophilin subfamily 3 member A3)
- C11ORF48
- C5 (complement C5)
- CASKIN2 (CASK interacting protein 2)
- CCL25 (C-C motif chemokine ligand 25)
- CCR3 (C-C motif chemokine receptor 3)
- CCR9 (C-C motif chemokine receptor 9)
- CD40 (CD40 molecule)
- CD47 (CD47 molecule)
- CD81 (CD81 molecule)
- CDHR1 (cadherin related family member 1)
- CIZ1 (CDKN1A interacting zinc finger protein 1)
- CLN3 (CLN3 lysosomal/endosomal transmembrane protein, battenin)
- CLTA (clathrin light chain A)
- CRB1 (crumbs cell polarity complex component 1)
- DICER1 (dicer 1, ribonuclease III)
- DPF2 (double PHD fingers 2)
- DTL (denticleless E3 ubiquitin protein ligase adapter)
- EP300 (EP300 lysine acetyltransferase)
- ERGIC3 (ERGIC and golgi 3)
- ERLIN1 (ER lipid raft associated 1)
- F13B (coagulation factor XIII B chain)
- FOXC2 (forkhead box C2)
- GNRHR (gonadotropin releasing hormone receptor)
- HEBP1 (heme binding protein 1)
- HHLA1 (HHLA1 neighbor of OC90)
- HLF (HLF transcription factor, PAR bZIP family member)
- HLTF (helicase like transcription factor)
- HSP90B1 (heat shock protein 90 beta family member 1)
- HSPH1 (heat shock protein family H (Hsp110) member 1)
- IGHM (immunoglobulin heavy constant mu)
- INVS (inversin)
- KANSL1L (KAT8 regulatory NSL complex subunit 1 like)
- KCND3 (potassium voltage-gated channel subfamily D member 3)
- KLHL21 (kelch like family member 21)
- LOC100170939
- LOXL1 (lysyl oxidase like 1)
- MBNL1 (muscleblind like splicing regulator 1)
- MBNL2 (muscleblind like splicing regulator 2)
- MELK (maternal embryonic leucine zipper kinase)
- METTL4 (methyltransferase 4, N6-adenosine)
- MISP (mitotic spindle positioning)
- MVB12B (multivesicular body subunit 12B)
- NFKBIB (NFKB inhibitor beta)
- NIPSNAP1 (nipsnap homolog 1)
- NOC2L (NOC2 like nucleolar associated transcriptional repressor)
- PCLAF (PCNA clamp associated factor)
- PKP3 (plakophilin 3)
- PRC1 (protein regulator of cytokinesis 1)
- PTK2B (protein tyrosine kinase 2 beta)
- RNF34 (ring finger protein 34)
- RPAP1 (RNA polymerase II associated protein 1)
- SH3BP5 (SH3 domain binding protein 5)
- SLC5A6 (solute carrier family 5 member 6)
- TMEM258 (transmembrane protein 258)
- TSPAN3 (tetraspanin 3)
- TWF2 (twinfilin actin binding protein 2)
- USP14 (ubiquitin specific peptidase 14)
- ZNF586 (zinc finger protein 586)

Down-regulated or lower (33):
- ANK2 (ankyrin 2)
- ARID5B (AT-rich interaction domain 5B)
- CCDC33 (coiled-coil domain containing 33)
- CCDC40 (coiled-coil domain 40 molecular ruler complex subunit)
- CDC14B (cell division cycle 14B)
- CEP57 (centrosomal protein 57)
- COPE (coat protein complex I subunit epsilon)
- DCP1A (decapping mRNA 1A)
- DCPS (decapping enzyme, scavenger)
- EHD1 (EH domain containing 1)
- ENPP1 (ectonucleotide pyrophosphatase/phosphodiesterase 1)
- FBLN2 (fibulin 2)
- FUBP1 (far upstream element binding protein 1)
- GABBR2 (gamma-aminobutyric acid type B receptor subunit 2)
- HAX1 (HCLS1 associated protein X-1)
- IGFALS (insulin like growth factor binding protein acid labile subunit)
- KLK13 (kallikrein related peptidase 13)
- MTCL1 (microtubule crosslinking factor 1)
- PHC1 (polyhomeotic homolog 1)
- PPID (peptidylprolyl isomerase D)
- SPAG7 (sperm associated antigen 7)
- TM4SF1 (transmembrane 4 L six family member 1)
- YRDC (yrdC N6-threonylcarbamoyltransferase domain containing)
- ZNF132 (zinc finger protein 132)
- ZNF783 (zinc finger protein 783)
- ZNF787 (zinc finger protein 787)
- ZNF79 (zinc finger protein 79)
- ZNHIT2 (zinc finger HIT-type containing 2)
- ZNHIT3 (zinc finger HIT-type containing 3)
- ZNHIT6 (zinc finger HIT-type containing 6)
- ZSCAN16 (zinc finger and SCAN domain containing 16)
- ZYX (zyxin)
- ZZEF1 (zinc finger ZZ-type and EF-hand domain containing 1)
